Organism: Homo sapiens
Source: Harmonizome dataset NIBR DRUG-seq U2OS MoA Box Gene Expression Profiles
Set type: drug perturbation
Association: gene-drug perturbation associations by differential expression of gene following drug perturbation
Measurement: gene expression by RNA-seq

Increased expression (2):
- BUD31 (BUD31 spliceosome associated protein)
- GNA12 (G protein subunit alpha 12)

Set: AA-14-DQ28_1uM
Dose=1uM, Estradiol (Novartis, 5757)
Link: https://pubchem.ncbi.nlm.nih.gov/compound/5757
